Set: CPC006 HCC15 6H-15-deoxy-?12,14-prostaglandin j2-10.0
Species: Homo sapiens
Database: Enrichr library LINCS L1000 Chem Pert
Set type: genes differentially expressed after treatment with a drug or compound
Resource: https://clue.io/

Up-regulated or higher (97):
- ALDH9A1 (aldehyde dehydrogenase 9 family member A1)
- ATP1B1 (ATPase Na+/K+ transporting subunit beta 1)
- BMAL1 (basic helix-loop-helix ARNT like 1)
- BMP7 (bone morphogenetic protein 7)
- CD4 (CD4 molecule)
- CDK17 (cyclin dependent kinase 17)
- CEBPZ (CCAAT enhancer binding protein zeta)
- CLEC1B (C-type lectin domain family 1 member B)
- COL4A3 (collagen type IV alpha 3 chain)
- CRYZ (crystallin zeta)
- CXCR4 (C-X-C motif chemokine receptor 4)
- DICER1 (dicer 1, ribonuclease III)
- DNAJB2 (DnaJ heat shock protein family (Hsp40) member B2)
- DNMT1 (DNA methyltransferase 1)
- ERC2 (ELKS/RAB6-interacting/CAST family member 2)
- FBXO24 (F-box protein 24)
- FOXM1 (forkhead box M1)
- GAPDH (glyceraldehyde-3-phosphate dehydrogenase)
- GJB3 (gap junction protein beta 3)
- GRK6 (G protein-coupled receptor kinase 6)
- HSP90B1 (heat shock protein 90 beta family member 1)
- HUNK (hormonally up-regulated Neu-associated kinase)
- IGHM (immunoglobulin heavy constant mu)
- IL16 (interleukin 16)
- JAG2 (jagged canonical Notch ligand 2)
- KDM4A (lysine demethylase 4A)
- KRT31 (keratin 31)
- LSM14A (LSM14A mRNA processing body assembly factor)
- MARS1 (methionyl-tRNA synthetase 1)
- MELK (maternal embryonic leucine zipper kinase)
- NPEPL1 (aminopeptidase like 1)
- NPHP4 (nephrocystin 4)
- NQO2 (N-ribosyldihydronicotinamide:quinone dehydrogenase 2)
- NR0B1 (nuclear receptor subfamily 0 group B member 1)
- NR0B2 (nuclear receptor subfamily 0 group B member 2)
- NREP (neuronal regeneration related protein)
- NRIP3 (nuclear receptor interacting protein 3)
- NRXN2 (neurexin 2)
- OR10J1 (olfactory receptor family 10 subfamily J member 1)
- PGAM1 (phosphoglycerate mutase 1)
- PKLR (pyruvate kinase L/R)
- PLSCR2 (phospholipid scramblase 2)
- PLSCR4 (phospholipid scramblase 4)
- PLXDC1 (plexin domain containing 1)
- PLXNA1 (plexin A1)
- PLXNB1 (plexin B1)
- PODXL (podocalyxin like)
- POLR3F (RNA polymerase III subunit F)
- PRAMEF11 (PRAME family member 11)
- PRR14 (proline rich 14)
- PRX (periaxin)
- PSORS1C2 (psoriasis susceptibility 1 candidate 2)
- PTK2B (protein tyrosine kinase 2 beta)
- RASA1 (RAS p21 protein activator 1)
- REEP4 (receptor accessory protein 4)
- RELB (RELB proto-oncogene, NF-kB subunit)
- RFPL2 (ret finger protein like 2)
- RFX1 (regulatory factor X1)
- RIMS2 (regulating synaptic membrane exocytosis 2)
- RNASEH2A (ribonuclease H2 subunit A)
- RPA1 (replication protein A1)
- RPL18 (ribosomal protein L18)
- RPL31 (ribosomal protein L31)
- RREB1 (ras responsive element binding protein 1)
- RRP1B (ribosomal RNA processing 1B)
- SERPINB13 (serpin family B member 13)
- SERPINB3 (serpin family B member 3)
- SFRP1 (secreted frizzled related protein 1)
- SIKE1 (suppressor of IKBKE 1)
- SLC17A2 (solute carrier family 17 member 2)
- SLC22A1 (solute carrier family 22 member 1)
- SLC27A3 (solute carrier family 27 member 3)
- SLC29A1 (solute carrier family 29 member 1 (Augustine blood group))
- SLC30A10 (solute carrier family 30 member 10)
- SLC38A6 (solute carrier family 38 member 6)
- SLC38A7 (solute carrier family 38 member 7)
- SLC3A2 (solute carrier family 3 member 2)
- SNAPC3 (small nuclear RNA activating complex polypeptide 3)
- SOD2 (superoxide dismutase 2)
- SOS2 (SOS Ras/Rho guanine nucleotide exchange factor 2)
- SPINK2 (serine peptidase inhibitor Kazal type 2)
- SPN (sialophorin)
- SPPL2B (signal peptide peptidase like 2B)
- SQLE (squalene epoxidase)
- SRC (SRC proto-oncogene, non-receptor tyrosine kinase)
- SRPK3 (SRSF protein kinase 3)
- SSTR3 (somatostatin receptor 3)
- SYNRG (synergin gamma)
- TAPBPL (TAP binding protein like)
- TCF12 (transcription factor 12)
- TGM2 (transglutaminase 2)
- TM4SF1 (transmembrane 4 L six family member 1)
- TNFAIP8 (TNF alpha induced protein 8)
- VIPAS39 (VPS33B interacting protein, apical-basolateral polarity regulator, spe-39 homolog)
- WNT7A (Wnt family member 7A)
- WSB2 (WD repeat and SOCS box containing 2)
- ZNF10 (zinc finger protein 10)

Down-regulated or lower (37):
CPNE6 CRY2 BBX ADM ASAP3 CNTFR CENPM B3GALT1 TMCO1 NR2F6 ADCK2 ARHGAP35 FOXG1 AP1M2 ESRP2 BABAM2 TOP2A HCN2 CACNA1I AIMP2 SPX APOC4 ERBB2 IDH2 ARHGAP25
ATF4 CYB5R4 FTSJ1 PNLIPRP2 ASGR2 ERVMER34-1 GREM2 CENPS ATXN7L1 ADCY2 HEATR1 EXOC1
